Gene list: plicamycin homo sapiens gpl570 gse25127 chdir (part 2 of 2)
Species: Homo sapiens
Database: Enrichr library Drug Perturbations from GEO 2014
Study: GSE25127
Set type: genes differentially expressed after treatment with a drug or compound
Resource: http://www.ncbi.nlm.nih.gov/geo/

Up-regulated or higher, continued:
IL22RA2 CLIP2 PACSIN2 CTAGE11P CCDC174 DLEU7 C6orf47 POLR3K GM2A SRSF3 TEFM RASGRP3 NRL LOC729799 AAGAB NIPA1 SH3D19 MARK1 MTA3 ARHGEF40 RNF13 MED13 FHIP1A USP16 NUDCD3
UPF2 CASD1 IL1A RABGAP1L RCL1 TTTY9A SMARCB1 PRDM15 N4BP2 ANKRD36BP2 MPZL3 ADGRB2 EXOC4 RNFT2 RP1-21O18.1 DCAF4L2 INO80B ZNF138 FSAF1 EMILIN3 IGF1R GLYATL2 BBS5 TXLNGY ZNF691
PANK1 CHTOP H4C3 DBF4B KCNE4 FAM149A TDRD3 GM4858 CROCC CABLES1 USP2 TCF7L2 CEP95 TAF15 MAPK1IP1L MYL12B AFF3 EFNB2 SLC16A7 LOC285857 DND1 HPS1 RRP7BP JCAD PJA1
DKFZP547E087 HOXB-AS4 LOC100506233 ATP9B MAN1C1 GM266 PALM2AKAP2 LINC00355 USP47 VCAN ZNF267 EIF4E2 ZNF335 TMC7 ZNF644 RIBC2 CALCOCO2 PPP1R15A HIBADH FAM120C ACKR3 MAPK8 CNNM4 ZNF559 MAN1A2
TSC22D1 SEC24D SATB2 METTL14 SPRN DSC1 E2F6 NEO1 IGFBP4 WDR43 FAM201A LOC285972 PCYT1A TRAPPC6B SCYL2 CAMSAP1 TPD52 DZANK1 SMURF2 PPP1R12B PLK4 DOCK7 BMP6 MED26 NDEL1
PMP22 MEAF6 STAMBP ARHGEF9 MECP2 BCAR1 C1QTNF3 DRC2 LIN52 HTATIP2 AP1G1 NT5C2 DENND4B STX11 ADAMTS15 SLC2A9 RUNX2 RRP12 OARD1 PDE7A LOC349160 SGTA MID1IP1 LOC100506668 EYS
RPS6KA3 WDR82 CHPF METTL16 SNX5 BARD1 ZNF260 CYP27C1 ENO1 KLF3 PRPSAP1 CALCRL ZMYND19 USP33 TMEM62 ATP7B ZNF709 SLC39A8 PGM2 GAB1 LOC729839 TEDC1 DET1 TAF9 TNPO2
LPAR1 AFG1L PRKAA2 SACS-AS1 STAG3L1 NAGA AGAP3 MSRB1 REC114 LOC100132147 ZDHHC1 SPATA6L MFSD8 PLCXD1 ERBB4 POFUT3 RMI2 KAZN GALNT1 ZBTB14 ATP8B1 SEC23IP RARA CHAC1 NDC1
LOC645513 KCTD8 PCNX2 EIF3K CD276 KATNAL1 FARP1 KDM2B CCND1 MRGPRF MAP3K7 VPS13D RAPH1 ROBO2 HDAC5 BCL2L14 NAP1L5 BBS9 CNOT4 PTRH2 LOC92249 SHF STATH CPSF4 TACC1
MTFP1 SPRTN NKAIN2 PTPRC KLHL27 CXADR CHD1L PTPN20 CDC42SE1 C2orf42 YAF2 PLSCR4 AFF4 ATP5MGL ARHGAP19 NR2C1 HIVEP2 S100A10 SART3 RNF220 GPR183 JPH1 MIR4642 LOC100131993 POC1A
TOX2 MRPS31 CLEC16A SLC23A2 LANCL2 MGC16275 ABRAXAS1 CCAR2 ZNF587 NEMF ADPGK USB1 TTC39C KIN NCAM1 EPHA4 FBXO16 RRP1B ZSWIM4 ITPRIP KCNK9 RABGAP1 DNAAF4 RRP7A CTBP1
DNAJA2 CRYBG3 SH3RF1 COL3A1 TOGARAM1 TMEM165 NEUROD6 RUFY1 FGF2 C12orf43 SSX4B MSI2 PRDM2 EIF4A1 RBBP8 DCX GTPBP4 TTC5 STRBP FIP1L1 STIMATE CFLAR ARFGEF1 NFATC1 ALK
WWC3 TRIM14 ZNF710 IDI2 DCLK1 ST3GAL4 MRPS25 DCAF17 PAPOLG PRLR STOML3 SLC7A8 BBS12 ABI1 OSBPL10 RAD51B JAM3 SNCA SEMA4G THADA WDFY1 GJA5 DIAPH3 ADGRA1 KIAA1671
GNB1L EEA1 PRO2214 DPY19L4 WDR26 INSR KIF11 VCPKMT STIM2 NASP PPARD NR1H2 RNF14 ZNF229 DNM1 UQCR11 IGFBP5 LRRC1 IL23R LSM12 ITSN1 EIF1AD GRHL1 AGPAT3 ARID1A
WDR59 FAM120AOS MGC24103 TUBGCP5 SSH1 MPPE1 TMEM72 SLC25A29 KCTD7 OOSP2 LTBP1 UNC93B1 GM97 ERF CSNK1G1 SMARCA1 MAP2K6 TBL2 FAAP20 PPP2R3A RBM39 RIF1 JHY PCDH11Y UBTD1
CCDC73 UBE2J1 MSL2 FGF4 TRMT11 ULK1 XRN1 ZNF292 SRPK2 GMNN MED21 DRC9 TRPV3 EIPR1 MUM1 TMEM132D-AS1 MGC70870 TLE4 SYNJ2BP POLDIP3 XPOT BRD4 ACBD3 ARHGEF3 LOC285835
ZNF641 TGFBRAP1 TRAM2 TMED10 LOC100287529 SMIM8 MYBBP1A INTS7 RPA4 BDH1 PCGF1 MAST3 TFPI FOXP1 CCDC77 WDR5 CHST11 ZFP62 TMC5 CENPE LOC100129268 PLEKHM1 COBLL1 SCG2 DYM
HAUS6 SIRPB1 RASA1 PPP4R3A ATG2B PRR5L NSD2 CDK17 DHX57 ECE1 SPRY4 PRDX3 PKD1 GPM6B SLIT2 PPIL6 NDST4 MACROH2A2 PRELID3A ERICH5 CHST9 IP6K1 CAMK1G METTL8 PRDM10
PRC1 EP400 GABRA4 KANSL1 TRAPPC12 STAC ANKRD1 CA2 UBXN4 ZNF333 ZNF875 CEP164 EME2 PDXDC1 CALML4 GPR88 LIG3 KRAS RPGRIP1L LONP1 SPATS2L SLCO4A1 MTCL1 RDH13 LOC374443
SYT1 LIN28A GABPB2 ZNF226 GPR63 L3MBTL2 FZD1 LOC100509091 GAD1 CMTM4 OTUD1 ZMYM4 DIXDC1 ARF2P NCCRP1 TMEM234 VAC14 APTX NR2F2 CERK AQR ZFP668 CREBZF EIF2AK3 LOC100508226
SBNO2 MAP3K5 H2-M11 RAB11FIP1 UHRF1 ABL2 MX2 GRIA1 CBX6 TECPR1 ABCA13 HNRNPA0 UBE2K ADAMTS17 D8ERTD82E SLC7A5P2 HSPA14 EPHA3 ITGA9 CD2AP TAF4 MSX2 LOC100294337 QRSL1 PAQR5
FGGY GBP3 XCL1 MINK1 MTUS1 WDR73 ZSCAN20 CLDN15 ZSWIM7 DAZAP1 LOC100009676 WWOX VEZT PSMG4 GYG2 USP48 MGC12488 CUL2 CRTAP KANK1 KIF7 ZNF300P1 CASC15 PPP2R3B LOC728099
ARF1 AHR BRIX1 CPSF7 VPS50 DCAF6 DLX5 SYS1 CASP8AP2 BRD7 UPP1 KLB AFG3L1P RACGAP1 DTNA C2CD3 CSMD1 DNHD1 NUP153 DEPDC1B SNHG15 LOC643749 RALGAPB SSBP3-AS1 CHUK
DDX17 CEP85 DHX35 ATG4C EOLA2 MTRR LOC100505738 RHOG CHM ANKMY2 BCL9 STAMBPL1 MAP4K4 ARL4A LOC100272228 ASXL2 UTY CRYZL1 CC2D1B MIMS1 AHSA2P TMEM161B-DT NAXD B4GALT4 SSPOP
FKRP BNIP1 AP3D1 MIR30C2 NCBP3 LINS1 LOXL1-AS1 TRAIP NTNG1 MEGF11 LOC730631 ITPRIPL2 ZFP772 PNPLA8 CHD7 ERCC6L UBE2D3 RNF148 LRP5 PSMG1 DNM2 MRGBP ZBTB42 KLHL11 ELMOD3
CFH RAB31 LOC100507625 PIN4 CDS2 ATRNL1 IL36G GATAD2A FOXO3B YJU2 CDC20 HMGB3P30 CT55 LINC00305 HERC4 DCLRE1B LRRC20 TPCN2 SUGP2 ELMOD2 MAGI1 QTMAN PDSS2 PRMT7 SLC9A7
KRTAP1-3 GEMIN7 ARHGAP11A RFX3 LMO3 HNRNPM SNX13 TRMO TOX3 MAK POLR1A RPS16 KIF3B TRAK1 EPB41L4A DNMT3A ETNK1 DCAF13 DDX31 ADGRA3 UBE2G2 JAK2 PFDN6 SMOC2 EED
ATP13A3 LRP12 CYP3A5 LOC729652 ZNF518A PEDS1 RFX1 LOC100509911 PGAP4 EPAS1 GPR137B RP11-298P3.3 RCC2 ZNF283 MRPS26 ZKSCAN3 PHOSPHO2 FIGNL1 GEN1 LRRC41 HYDIN PEAR1 LMF1 RBFOX2 LOC219731
ZNFX1 TNPO1 ZNF148 ZNF212 LONP2 ZFYVE28 DDX10 MED1 USP32 CLSTN2 ZNF195 PID1 ERCC6L2 SLC25A40 LHFPL6 FLT4 RNASEH2B UGCG PHF2P1 ILF3 UBE2B SLC44A5 HR PARD6G MYH9
MSX1 NOL6 MIR99AHG MTERF2 GADL1 SNAPC4 LOC201651 LOC284263 SUV39H2 SUB1 HP1BP3 GPR180 PHLDA3 GSK3B COQ10B ZNF608 VTCN1 RPP38 ABTB3 MIPOL1 NLE1 SLC10A4 C2orf69 HACE1 LOC100289230
SAMTOR COG1 DCUN1D4 RNF130 ELK3 GNAI1 GPX8 EPC2 ZNF619 NPY2R TRIM11 GHRLOS TIMP4 CDS1 ATP7A RASL11B CYP2U1 SHH ZDHHC17 MAVS TTC9 LIFR KLF13 DOLPP1 BCORL1
RAB33A ZNF829 TAF5 CDH10 KLHL23 STK32A DNAJB9 NFATC2 BRF2 FASTKD2 ADIPOQ A2ML1 EML5 TTC17 EMG1 RBM12 LOC100093631 ZNF613 EVA1B NSRP1 PDE6D PLEC ATP8A2 LOC285902 LARP4B
SYBU RMND5A HSPA8 PARP16 CLOCK CXCL1 RANBP3 TAF1A TEX10 GAB2 RRAGD NT5E SPOP ZNF343 ATP11A GRIN2D FANCC DPY30 KCNJ3 COP1 LOC100506718 SF1 LRRC8D OAS1F TRANK1
AP3S2 DLAT ARNT2 ARHGAP21 PLAG1 TYW1 ZFP455 MED6 DNAJC24 TIMM17A NKAPD1 ABHD18 SMAD9 LOC100507389 CDK19 SUN1 SPIN2B GDAP2 STK38L ARHGEF39 ZC3H12B PRKCZ FFAR2 CXCL11 PVT1
ERICH1 HCFC2 MAML1 TTC7B AFG2A RGL1 TRAF4 LOC654433 MTSS1 RNF144A CTDSPL2 ACTA2 ZCCHC14 CEP83 RNF150 ZNF365 ITGB5 RGS4 SLC12A1 MIR9-2HG KCTD3 ZNF233 LOC339047 FTX KDM2A
INO80 RXRA CLVS2 FXYD5 ANGPT1 SIMC1 ENY2 RABGGTB SPRY2 SNRPD1 ZBTB40 FLI1 SFI1 LPIN1 ITCH PPEF1 RPL10A POM121 MLX RAB30 ZMYM2 PRKD1 CELSR1 ATXN2 SPTBN1
CER1 TMEM51 LMO7DN EXPH5 CARD8 FTO PDS5A SLC6A2 FOXA1 STX12 PRKD3 ADGRA2 ARMC2 6430571L13RIK PALD1 ZBTB11 AKAP8L SALL2 SLC32A1 ANP32B NSMCE2 CRTAC1 CHFR PPP6R1 TADA2A
SOX1 ELMO1 GNL3L SOX18 HSD17B7P2 MAGEF1 OGDHL TBC1D30 HADHB TUBGCP4 ARL15 ROBO1 KLHL22 RFTN1 REXO4 GOLGA2 SP100 CD83 CCR1 ANK3 KIAA0232 CREB3L2 NEGR1 RTF1 ATP2A2
POR LOC389906 KRTAP4-7 WDSUB1 ODF2L TAS2R14 SPICE1 SNX8 ESCO1 AI836003 TLN2 OPA3 OR9A1P XPO7 ADGRD1 LOC728705 ZNF548 GJA3 TNFAIP8 RGPD5 MEIS2 HOXC6 UBE3B CLIC5 ZNF252P
CTDSP1 PLEKHM2 PVR ANKRD40 SPMIP4 SPOPL ASPM SURF6 MBD3L1 METTL21A GEMIN2 ZBTB24 IGF2R PSME4 RSBN1L HIP1 FNDC3B SPHK2 ALDOB ERN1 BTN3A3 ENTPD7 MEAK7 IL6ST KCNK12
MBNL1 ERO1A IQCB1 SIM2 HSD17B1 CLCN6 AKT3 DIP2B COG5 CBX5 GTF2A2 SUN2 FMO4 ZNF706 PRDM5 PPP1R9B TXNRD2 ZIC1 NUP98 KIF1B POGK ZBTB10 UBTD2 SMG7 PSMD5
GAB3 ASXL1 APBA2 TMEM69 SIK3 RNF31 MPI ZFP438 TRIM32 MTBP LMTK2 SWT1 MGAT4A SGO1 LRRC3B NEFL MIGA2 RGPD1 BROX PHF21A MTHFD1L PBX3 QRICH1 AQP4 RIPK1
TTC31 GALNT5 MRPL14 P2RY1 OLFML2B ZNF826P RTKN RASGEF1A GXYLT2 TMEM245 ZNF107 CAPN7 MEIS1 GPX2 SLC9B2 TLE1 LOC100510697 CCDC146 CDCA7L HOXB8 TMEM248 ADAM1A TPRA1 ZNF880 SEL1L3
CENPI UBL4A ZNF775 PTPN2 PHACTR2 PCDH19 PATL1 WASHC2C WASIR2 WNK1 SEC63 CROT TMEM163 TRMT13 ZC2HC1A TBC1D14 FZD8 SEMA6D RBPJ DCUN1D3 ADAM22 AHI1 PPIP5K2 ELP3 ITK
PALS1 CAPRIN1 LEF1-AS1 LENG8 IZUMO1 MYCBP2 NINL POLR1D TUBGCP3 ADRB1 CMIP RASEF PLSCR1 SOCS4 TRPC4 SIAH1 KDSR JRKL NPIPB15 BEND3 SLC7A2 LOC440288 RRBP1 COG3 RSKR
KDM4C ATF1 LOC100131096 AK7 ACTR8 TMF1 LOC284578 CCDC102A WTAP ACP2 GM94 ZNF346 LINC00326 RIPK4 HDGFL3 PCNX4 NPHP4 PPIG PIGU TIPRL ZSCAN31 LINGO1 PLAA LCOR IFT70B
KCNJ12 EBF3 NR6A1 TNRC6A PPP2R5E TGFBR2 PTP4A2 MCL1 SSX1 USP8 MYBPC1 COA1 ANKHD1-EIF4EBP3 TMTC2 MTMR8 DNAJC17 GOSR2 DNAJB12 PITPNC1 BAZ1A CD36 ABCA11P ZNF514 TRMT2B JARID2
HLCS SMIM12 SLC25A12 DUSP7 PPP3CB UBE3C HMCN1 PRRC2C VCF1 ARK2N HMBOX1 EIF4E DAPK2 LOC100131541 SHISAL1 SLC44A3 NUP62 BRD9 POU2AF1 HOMER1 MRPS15 RNF126 ANKLE2 SIRT5 RPS14
ZNF561 NOS1 RHOBTB1 SAXO6 C15orf40 KLHL36 KCTD5 EHBP1 CLMP DNAH10 AXDND1 BPTF CITED2 UPF3B ZFP426 C11orf71 AOPEP ZNF271P UBR5 BEND4 TYW5 SHOC2 SP140 SH3BP4 ZNF850
ANKDD1A DYRK2 STK10 ARHGAP10 GAS5 POLR1B SSUH2 ZNF174 FBXW10B EPHB4 SLC67A2 IREB2 SOCS2 TLK1 EZR SH3PXD2B PANK4 BTAF1 PIK3C2A NLK IMPACT TRAF3 FGD6 UBE3D CLCA4
NUP35 PIK3R4 KLHL8 TMEM18 TMEM17 AEN KLF4 SP1 FAM78B SETD5 DTX2 ZBTB44 HPSE GEMIN8 TRPA1 GFOD2 GTPBP2 GTF3C1 LOC402779 BAG1 SUZ12P1 KEAP1 MCTP2 NAA16 LARP1
GOLPH3 FOXP2 SV2B MAP2K7 RMP64 DOCK1 DCAF7 SLC12A6 KMT2D ATAD3B TANGO6 TTYH2 STK33 SNHG1 PAN3-AS1 PDCD4 UTP15 DYNLT4 PHF8 RALGAPA1 ZSCAN5A RYBP LOC100131551 PHKB SETBP1
EFNA5 PLXNC1 CCDC82 AP5Z1 NTRK3 FKBP14 PGBD3 CKAP4 RPRM BACE1 ZCCHC8 RMC1 BTN3A2 KLHL17 AFMID LOC284561 LOC100287558 OSR2 TLK2 GOLPH3L ZC3H11A CACNB3 ZNF609 LOC647310 NOL3
CAPRIN2 PAN3 RP13-122B23.3 SYNE1 SLC16A6 POLE KRTAP2-4 RNF207 ITPK1 ZFAND5 LOC595101 MARCKS PRRG3 RASGRF2 ZMYM6 RNF4 C1orf226 EXOSC7 IL17RA CAB39L KIFC3 INF2 SOSTDC1 PDCD6 ANO5
RAPGEF5 LOC100507028 PTPRN HK1 WDHD1 MAST4 BEND5 IGFN1 SLC2A1 DUSP11 CYTL1 RUNDC1 TM9SF4 AGO2 EGFLAM-AS4 HNRNPU KLF16 NPAT IFT81 ZNF764 BAG4 PUM1 HNRNPR ZC3H13 CHD8
PAX6 CSE1L GALNT4 KIRREL1 SRBD1 CLHC1 KIF20B MCM10 DRC11 STK40 RUNX3 SLC39A9 MRAP2 EML1 ZSCAN25 SAP130 LOC100510377 LY86-AS1 TFDP1 MDN1 CLASP2 RAG2 PHC2 TTLL6 ZNF639
DLG1 LOC729506 MIER2 USF3 GM11818 SIN3B SNX19 NAA38 ZFP352 MIS18BP1 TCEA3 PHF2 RMND5B LOC732199 PLPP3 MPZL1 SLC7A11 GOSR1 DCAF4 ADCY9 FNIP1 ATE1 NT5C PRKAG2 PDZRN3
RPS6KA5 RAB21 NLRP11 CCBE1 PDE4B CBL TOP3A HEG1 ZNF746 UBR2 GUSBP4 UBTF AARS1 NPAS2 SPEN MIR503HG ZNF576 GM4951 NFYC CCNT2 FAS JDP2 ANKRD37 GUCY1A2 CDCA3
AMPD2 TAFA2 CAPN2 ZSCAN18 FAM168A BCL10 KCNIP2 PWP1 PAK1 CAP2 SLC39A11 AFF1 ACTR3B SOCS6 PKD1L2 SLC25A37 NCKAP5L NFYA NDNF NOP14-AS1 USP42 KBTBD2 CDCA7 BRAF IBTK
PPP1R12A ECT2 PTPN9 ZP1 OSBPL6 ZNF582-DT PTCD3 TSPEAR DLG4 LOC441528 SNX9 LOC284219 SYNJ1 FBXL14 IQSEC1 PLPP1 FAM13C ZNF543 MBTD1 CFAP44 MAPK1 PWP2 SLC25A38 SNORA78 BTBD9
ZNF665 NAP1L2 ARF6 RELCH DPP8 KSR1 CNKSR3 WDR55 SMG6 SSX2B TIMM9 FLRT3 WIPF2 TMEM181 CCDST TTLL11 PTPRJ SNHG12 TTC28 TRMT9B LOC153811 EBF1 LOC728613 ST7L NR1D2
SCRN3 DPP6 NCK2 TRPS1 TMEM186 HSPB2 RNASE1 PCSK2 ZNF573 CNOT9 ESF1 ATF2 MBNL2 SNX11 MLXIP ABHD6 CHEK2 ALG12 NMT2 IL26 ITPR1 AGAP1 BBX CDC42EP2 CFAP69
HNRNPA3 FOXN3 GBF1 FLRT2 TAF4B LOC100506128 TMEM168 LOC100505679 YBEY TBC1D17 RABEP1 DNAJA1 TRIM5 MRAP ACOX1 RBBP6 METTL3 RIPPLY3 PSMA5 SCRN1 MBP ZNF445 KMT5A KYNU HK2
RPL17 SLC38A1 COX10 HINT3 TRMT61B PAPOLA ACTN1 ZC3H12C TMPO HAPSTR1 AP2A1 EDN1 EPB4.1L5 CHRNA9 TM2D1 ISCA1 OTUD3 LOC643837 PPM1E YPEL2 GLI3 FANCA LOC100507265 STRN4 GMPS
B4GALT5 CDC40 TMEM79 LOC130074 TAFA5 SIPA1L2 DHODH C4orf33 SMAD2 XPO5 LOC100132832 ZIK1 NPIPA1 IQGAP3 RTTN RIOK1 SCNN1G SPATA2L GTF2F2 TCHP VMN1R178 TRAK2 LIMK2 LOC400622 TMEM250
EEF1G TRPC3 SRSF1 RBM34 POLK SUZ12 APBB3 ZNF827 NANP NPNT POLR1H ABI3BP TRIM16 NALF1 ENDOV ENPP7 NIBAN1 TLCD1 ZNF318 SEC16A SMARCE1 YAP1 RNGTT LOC648661 FAF2
RNF125 TRIM33 HS3ST4 KLHL41 SPIN3 NTM TENM2 YARS1 PDE4A NUDT10 LOC100190986 IL20RB PGS1 FRG1BP IRF2BPL ALX1 CLASP1 FKBPL CSNK2A2 GALNT14 ITGB1BP2 FETUB LOC284513 ZNF804A PRRX1
LRRC8B DNAJC6 ZNF784 ACOX3 NEDD4L TMEM125 LENG1 PIP4K2A SLC20A2 LRP4 SLC25A43 FANCM THAP4 CDC16 SETX TNKS2 RGS7BP TTN ADM SLC20A1 VPS13B RETREG3 TBC1D9B DHX33 LRRC8A
B3GNT2 ZNF579 GPC3 ZNF485 PHF3 PLPP5 GATD1 PARD6B PDLIM5 NEDD9 MAK16 OLFM1 JUN RPUSD4 ELP6 PARD3 DENND2C HNRNPA2B1 LOC100131015 VCL ANKRD27 BMP7 TBC1D22A ATP6V0A2 PKM
L3MBTL3 CRISPLD1 CTDSPL SFT2D2 NPHS2 NR2C2 MRTO4 ERC2-IT1 ARTN RGMB RPL37A LOC340107 SEC24A TVP23B SPACA6 ELF4 CSRNP3 ABCG1 ZNF398 FERRY3 ATP2B1 SDHB NVL WASHC4 LOC441178
SLC25A19 EEIG1 CASP8 NAPEPLD RNF38 ZNF136 DGKB LOC100506701 KNTC1 NCLN COMMD1 RGS12 WRN AKAP13 MED17 GNPTAB KDM5C ARFIP1 METTL4 PARN RNF19A SOX7 MAP3K4 CBFA2T2 BRI3BP
EDC3 ZNF142 MARS2 PLXDC2 AMOTL2 SEPTIN2 SPC25 PLA2G4C SOX9 IL1RAP D430042O09RIK GM4881 BACH2 ZNF22 LOC100506395 ATXN7L3 CAND2 TINF2 E2F3 KIF18B ITPKB LOC728190 SREK1 ANO3 CXCL12
SPG21 POLR2B TMEM60 LOC100509683 RALGAPA2 A930017M01RIK INKA2 UVSSA CACNA2D3 RPH3AL IRAK1BP1 RNF34 MICU3 GSPT1 SNORD8 GRPR GGA2 EIF5 OR5K1 FARP2 CDON SLC25A24 SETD7 MOSMO GUSBP2
FBXO34 PAPPA KIAA0319 PIGC TMPO-AS1 STAG3L2 BAG2 SEL1L LOC145837 CORO1C OLFM3 FAM76B FAM120B CENPA ZNF440 POFUT2 KREMEN1 DIP2A PDLIM3 POLH PRRG1 ANKRD44 TAF6L TEAD4 TXLNB
LOC401074 GRASLND UCK2 ALS2 MYOM3 GNAS-AS1 MACO1 MCTP1 RBM28 SHB PBX1 SLC9A1 CEP350 HLA-DPA1 KAT14 CDH7 ATP11C PCDHA1 MAP3K12 PIP5K1A EDNRA EFNB1 SPPL3 TBC1D25 BRD3OS
SOX9-AS1 STRN RPS6KA1 RAP1A CTBP2 UMOD AFDN KLHDC10 MAP1B PRKD2 CUTC ANKRD13C WASHC1 HTR6 POLR3H SELENOI LACC1 DAGLB RUBCNL OLFR320 LMO7 CAMKK2 OPN5 STEAP3 LUC7L2
SENP3 MOB4 MFAP3L PNMA2 GAK NPC1 IFT25 RNF214 HUNK THUMPD3 TMEM87B WARS2 TSHZ3 ACMSD ZNF202 KIDINS220 LOC100128868 LOC100129103 KIAA1659 KDM5B TRIM4 ZNF85 RIOX2 MICALL1 PPP4R2
ZNF571 HEATR5B CDC14A LOC100996902 4732456N10RIK KLF11 ZNF780A N4BP2L2-IT2 PACRGL MT-CO3 EIF5A2 CNOT6L ZNF14 LOC100128361 LOC100130428 ADGRL1 PSMA3 DSE SRGAP2 LOC442228 ZNF506 RGS3 NUDT4 FGFR2 STOML1
UBN1 SRRT CYBB DNAAF5 FBXO46 ACSL6 SLMAP C19orf48P MPP7 LOC729218 IFFO1 CPNE8 USP11 SPRY1 AFG3L2 S1PR1 COL4A4 ARAF GPRC5B ZNF274 VKORC1L1 FBXO41 SMIM13 MTRF1 PDGFRB
FUT4 GPR174 TCF12 KRT18P4 WNK3 PLEKHG3 THG1L FAM27E3 SRRM3 NGDN ABHD17B PPRC1 CRLF3 USP1 ASB6 MYOCD HOOK3 DNA2 GALNT3 RAB8A NME1-NME2 SOX4 SQLE HAUS8 MALAT1
NR3C1 EFL1 SSH2 ARID3B ST3GAL2 EIF4G3 SOX5 WHAMMP3 PNMA8A LDLRAD3 MSANTD4 CSRNP1 PTCD1 SUGT1P3 TMEM201 RSF1 PLOD2 PUDP LOC284926 ELL TRIM37 MON2 EPN2-IT1 DCDC2 FBXL20
MKX AMIGO2 U2AF1L4 STX3 CYP4Z2P BTRC SPATA2 TOR1B OGG1 ACTN2 CD24 LGI1 TIRAP ZNF747 CLCN5 CD99L2 TFIP11 ZNF618 NLGN4X SPOCK1 NALF2 IKBKB TSPAN12 HNRNPH1 CARMIL1
EGR2 ADRA1D SKI NCS1 COPS2 ZMYM1 LOC541471 ZDHHC14 5430407P10RIK TIPARP WEE1 GPALPP1 TMEM138 KNOP1 AKR1E2 LOC100507477 SH3PXD2A SLC7A6 PIK3CB AHCYL1 IGF2BP2 IL6R TJP2 RAVER2 SETMAR
CFAP97 AMER1 RABEP2 LOC100506325 KICS2 MAD1L1 CEP43 SLC7A1 SLC35D1 SYCP2L FAM135A RPS28 PRKDC TMT1B ZNRF1 CEP41 NOM1 CHKA RHEB SLITRK2 MT-CO2 CDH4 UBE2Z KATNA1 CDK13
SLC25A17 SDK1 LATS1 MUC15 GSE1 CDC73 ITFG2 LOC100505685 KCNJ5-AS1 MED11 L3MBTL1 GUCY1A1 ZFP385B GALNT2 RBM23 TASOR CYTH3 DNAJB14 WDFY3-AS2 SGK1 SLBP LGR4 GTF2IRD1 EEPD1 BCAR3
CRACR2A RAD54B PDXDC2P ATRN CARD9 RIN2 DUSP22 ZXDA SYT17 ZNF695 ADGRG6 STAG1 UROC1 BMAL1 RHBDF1 BCOR KDM4B USP28 DENND4C NEK11 MCAM SLCO5A1 INPP4B RMST RNF182
CUEDC1 SCP2 MICAL3 MBTPS2 RBM15B GPC6 SWSAP1 RBM47 RAG1 MAPK6 JRK ZNF680 RICTOR NAA30 LMCD1 TBC1D16 TMEM64 GPATCH2 LOC100129637 KLHL2 POLR1HASP CDC27 ST8SIA2 LOC100132046 EIF2A
GNAI3 GTF3C2 GNAQ PDE12 BRIP1 PNISR PIAS1 ATP1B1 RCC1 ZNF586 MAPT ZFP91 CXXC5 DYNC1LI1 NFX1 ADGRE5 DRC8 FOXK2 ZNF394 ZNF738 MBD5 SESTD1 TAF5LP1 CCSAP BOC
HILPDA SMC3 EYA4 LRRC10B USO1 HINFP CDC42BPB PXK NUDT3 TFEB ZBED5 INSIG2 ARHGEF26 LOC729162 NOP14 EFHD2 LOC100287039 PADI6 MIR1915HG STK35 ZNF43 HSPD1 ATXN1L TSLP COPS7B
PRRX2 NR0B1 PUM3 MIRLET7D LRRC59 AFAP1L2 CLCN7 CDK20 SNX27 FAM13A-AS1 SNORD104 SNORA68 MME BHLHE22 PTPN4 ITPR2 LTAP1 DPYD NAA25 KDM5A FGF18 SOX6 RPRML HERC2 LOC100289049
LIN28B EPHA2 MTO1 PGM2L1 PHACTR4 UNC5B ZNF623 FDX1 S100B SSBP3 SEC22C KATNIP DIAPH1 MED27 MRE11 FLJ22536 GLMP MSANTD3 ZNF451 USP10 ZNF345 SERPINA1 RPS6KB1 STYXL2 MED16
PRIM1 CDC42BPA BASP1 SOS1 OR14J1 POLE4 GRB2 STRADA AMER2 LOC100287105 CPEB4 PRPSAP2 LOC100130219 EMC8 STYX GPT2 ALKBH1 SLC35A3 RCOR1 PATZ1 SRSF11 ZZZ3 SS18L1 TMEM178A ST6GAL1
TNFRSF10B EIF1 ANXA11 MEF2D RBM7 PEX11A LOC285074 SOCS5 ERC1 PCCB POLRMT TRERF1 DNAJB6 RABL6 SETD1A FLJ45445 REL GDPD1 BDNF CMTM8 SULF1 LMNB1 CNOT10 SLFN12 STOX1
DENND6A RESF1 ZNF79 PIP4K2B CAV2 SCFD2 TUSC1 RBM6 IBA57 CHD9 MINDY4 NIF3L1 PLEKHA5 SLCO3A1 SAR1A EXOC6B LRCH4 CHPF2 CAB39 LOC286299 MCPH1 KHDRBS3 ZNF782 GM106 OTULINL
NMNAT3 TSEN2 SLC19A1 GPR85 HOXB13 KCNE3 OTUD6B MSH6 NBPF14 WDPCP SMC4 COX4I1 COL13A1 SLC38A4 KIF13A ZNF600 IFIT3 PAFAH1B2 RNF122 FBXL4 TIGD1 TXNDC9 PBRM1 MAP3K2 USP27X
MACC1 COX17 ZGRF1 AGO1 DNAJC16 NECTIN2 ZNF846 HMGXB4 ZFP81 KIF24 SRSF7 CDH12 CCDC66 LRPPRC RTN4 CENPO SERTAD3 SNORA21 HABP4 SPG11 RASAL2 SAPCD2 FOXO3 DDI2 RNF217
LOC100132005 BRWD3 TRDV3 SLC6A15 PI4KAP1 CRCP LOC100506190 KLF7 C2CD4A CDK7 MYOF FBXO3 EXOG CEACAM1 MAP2K1 ZNF33A GFM1 TNS3 XRCC5 USP36 LOC81691 TCF3 NCOR1 LOC286109 SSR1
MSL1 GABPB1-IT1 METAP2 TPT1-AS1 SOX2 PLK1 RAD51D KCNQ4 LOC728769 ZNF16 PPFIA1 ZFAND1 KAT6A SLC25A36 AGTPBP1 PHF21B TBX5 PIGCP1 TINCR CDK8 COL12A1 PDE8A NSF SCLY ARHGAP17
DNM3 GPSM2 LPAR3 ABCA1 MDM4 ENDOD1 ATOH8 JAG1 SPRED1 INTS14 UPF1 PGBD5 XPO6 BIN3 LOC729680 SKIL KRTAP3-3 THOC2 RANGAP1 LOC727989 PPIP5K1 HIP1R DSG2 ZNF627 ARID1B
SKA3 RCOR3 TMEM120B MINDY3 CACNA1C DNAJC21 PKN3 GPCPD1 SLC30A8 LYSMD4 CLDN10 BCL7A NUDT2 PDE9A ELOVL5 UBE3A RPP14 QKI CD86 KIF4A RANBP9 PALLD SIPA1L3 SPAG9 TM9SF1
SIRAL2 GALNT7 PKNOX1 SLC43A3 LOC100288099 TAF5L CDC34 NUDCD1 CHD2 KASH5 CSK MAN2A1 SPART FOXC2 MTMR12 CPT1A DST REEP1 MBD2 RAD23B SCLT1 AKAP1 ZNF239 RASSF1 TOLLIP
KATNBL1 TACO1 SMAP2 EML4 LOC643792 ANKRD28 BLID RBM19 ZBTB35 LOC202025 SNTG1 PROX1 ORAI1 ZC3H14 FAT3 NCAPH NR2F2-AS1 DSEL GTF2H2C_2 IMPG1 LOC63920 MUC5B ABCC1 NELFA PUM2
RBBP4 FREM1 PCGF3 FAM86B1 ETF1 SEMA3D VNN3P RPGR ATF7IP CHST10 UVRAG MEF2A TPPP CHRDL1 RBM8A IKZF2 MYCN TRAPPC13 B3GLCT UGT1A9 FXR1 MFSD2A CEBPG CTDSP2 EEF2K
CYP2AB1 MBD1 RNF169 EGR1 TYW2 CCDC183 TRIM34 APTR GPR22 DDX21 ABL1 ACAP2 FBRSL1 RARB PHF23 HEATR1 AURKA PSMA3-AS1 NXPH2 DKK2 DHDDS PNPLA4 CCDC85C KLHL29 MBD3L2
GPSM1 TFB1M MGST1 MS4A5 NABP1 ZNF672 MIR101-1 FSIP1 ABI2 LOC285847 BCL6 SIN3A TAF3 DDX52 PLXNA3 STAG3L4 RLIM GIPC3 PXYLP1 GPR171 BOLA3-DT CELF5 ESPL1 LARGE2 LINC00260
KDM7A KIF14 DAAM2 PEA15B LOC613037 NETO2 NUDT13 GRK5 ABCF1 IFT56 TCAIM TRAPPC8 CYP7B1 UBR3 CENPN BMAL2 SBNO1 COL4A2 RNF133 GGNBP2 DHX32 ZFAND6 LIAT1 SVIL DMD
PEX13 GTF2H2 KIF5B CLTA SLC37A3 ZFP365 NSUN3 GADD45G PAX7 CABLES2 LOC100506856 AMD1 TENT2 ZFYVE9 TIAM1 UBL3 CDC37L1 OTULIN R3HDM2 TCF7L1 LOC100507419 GPC4 MAP3K14 LUZP1 DGCR11
PDCD2 NPY1R FAM169A ZNF529 ZCCHC24 ZBTB25 BRMS1L LYVE1 CFAP73 LINC00597 LOC100287290 ZBED6 PIAS2 MOB3A BAIAP2 OBSCN DSCC1 ENOX1 MAP2K3 LOC283278 LOC440602 USP13 APEX1 CAMTA1 EID3
TGFBR3 FAM117B PPP1R9A RBM10 TMEM131 TEAD3 EHF LOC646588 GART ITGA6 PRKCB MYO1H TEX11 TEX15 SNORD89 BARX2 RAPGEF6 LRFN1 LIN9 ATG10 PATJ BRD8 HOXD10 TBC1D1 LOC727787
MTMR6 SNAPC3 TANC1 RBM12B ZFAS1 MAP7D1 RFXAP MYB TAF1 IPO8 TJP1 CYP20A1 MAT2A SNX21 VPS4B AXIN2 FBXO11 CLASRP HCAR3 MAGOHB ERC2 WTIP VTA1 OLIG2 CAPZA1
GARRE1 TMEM203 FBXL5 SSX2 ENPEP DSG1B MEX3D STAM2 ESRRB BMPR2 SIX1 NAP1L4 PCGF6 RPS27 HTT TRIM45 SYTL5 DOXL2 IL7R RTL6 PLD1 CSNK1D DPH5 RPRD1A SOS1-IT1
DNM1P46 STEAP4 RNPS1 LOC283922 LRFN3 FEZ2 JUND THAP5 IL24 CBLB ARID4A LUC7L3 ZNF26 KIF2A ONECUT2 CECR3 BICRA LDLR HTN3 AEBP2 OR51E2 TBC1D2 RAC1 DDX39A SUCO
ACAD10 TOE1 CRYBB2 SRGAP2C TRPV1 TFAP2A LOC100271836 DUSP3 CST13P APPL2 DIS3L2 ZNF555 BAIAP2-DT UGGT2 IGHMBP2 LRRC37B FGF19 HEATR3 EFS RHOT1 PDF BRD1 ZMYND8 LINC00294 SLC11A2
TBX5-AS1 STIM1 MMAA PKIB SLC35B3 MAPK13 BMP2K VAT1L POLA2 UBE2C RBL1 CYTH2 VPS13A RNF19B SLC3A2 MIGA1 REV3L PIK3C3 ZFP37 NFXL1 MIDEAS CNOT1 LINC00265 MIR186 ENPP1
RNF24 HMG20A NACC2 TMEM164 TSPAN5 ZSCAN2 STC2 ZBED1 RAD18 FOXC1 CTNND1 2610015P09RIK LPP RALGPS2 DNAH14 C5orf34 LOC339803 DCTN4 KLC1 ZBTB47 TCF21 IRS2 REPIN1 RNF216 RC3H1
SPIN1 HERC1 SYNCRIP MAFG-AS1 ASB1 KIFC1 ZFP64 LAMC1 DYNC2LI1 RRM2 BHLHE41 RPS6KC1 CEP135 SRSF4 LOC401463 UBE2G1 GREM1 TENT4A CNNM2 ENTREP2 PXDN CREBBP MEGF9 ECD PTPN3
FNBP1L TIAM2 FAM107B GASK1B PCNT CYSLTR1 ZHX2 CIC NSUN7 UBAP1 DENND5A TKFC PCDH10 PLAUR HTN1 RPL23AP82 WBP4 THSD4 ZNF560 ABTB2 ZNF767P ORF1 ATXN7L3B ATRX PLXNA1
C6orf141 PNRC2 LOC100510507 PPP4R1 SYTL4 ST7 BLM MCU BRWD1 LXN YIPF6 LOC728558 ELK4 SEMA4D DOCK4 DDX19B PTBP1 RANBP10 SARM1 SAMD4B CHD6 TIMM8A DPYSL5 MARK4 LOC285147
CIT ZFP366 DCUN1D5 LSM8 ILRUN NTN4 KCNS3 PP12613 CNOT2 PCDHB12 FLJ33065 CEP170 ARHGAP30 DRAM1 NME7 GPR26 THRB VGLL4 HMGB3 ARL5A EEF1AKMT2 RALGPS1 PGM3 FIGN ARRB1
TOR1AIP2 ESRP1 MED13L PGM5 SUDS3 DCAF1 SMUG1 MSH2 FAAP100 UNC13B PSPC1 ZFPM2 ANKRD16 C9orf72 ELP1 LINC-PINT TAOK2 ARHGEF11 NSD3 UBAC2 PLPP6 GEMIN5 TMEM87A FBXL18 SCN9A
LRIG3 CDKL1 GNA11 STXBP5-AS1 F11R EN1 BPNT1 SCAF11 MOB2 KCNG1 PDCD10 TSC22D2 PEX3 PIAS4 MMACHC SLX9 LBR ZNF595 ZNF165 RNF170 ZC3H10 C3AR1 NFATC3 HPS4 ZNF818P
ZC3H3 ACER3 MYO19 4833423E24RIK LOC100288693 NSMCE4A ATAT1 ZNF99 NDOR1 HRH1 B4GALNT1 OOG4 MBNL1-AS1 CRK DTYMK SIKE1 PILRB GM4889 NCOA2 HYCC1 FSBP MAML3 MOK SNHG32 MEIOC
DLGAP1-AS1 RNF111 CYP26B1 EPN2 TMEM268 ANAPC13 ZNF583 SCARA5 BUB3 MYLK3 USP7 LRPAP1 AA619741 ARHGEF7 AGAP10P ARHGEF38 ZNF169 RAB5A PCDHA12 FKBP5 ARHGAP5 ADGRE2 ZBTB7A THAP6 RALGDS
WDR35 RELL1 RAPGEF2 ARSJ CFAP65 GPR17 H1-2 ZNF71 RAB40C DHX34 MLKL TRIM24 LOC100510692 ANKRD34A ARHGEF18 CHRNB1 NHSL1 TMCC1 CUX1 NTAQ1 ATG7 ATG16L1 SLC35F3 GUSBP15 IL1RAPL1
CACTIN CSNK1A1 ANKRD12 TUBB6 PGAP1 SMARCAL1 PACC1 MTFR2 NOD1 UBE2R2 GPRC5A GPR176 EIF4B FAM53B ARAP1 MED10 PGPEP1 CDH11 TOMM40L MRTFB ZNF436 TGIF2 PXDC1 UBE2T AMMECR1L
ADCY6 CDT1 CEACAM8 TRIM38 SMOX KHK URGCP PWWP2A ZNF300 MBOAT7 KIF16B ITSN2 ADAM17 KDM8 AKAP7 PPP2R2D LGR5 XXYLT1 GPATCH2L CTDP1 FMNL2 MMP27 ZNF37BP SRC BCL9L
DAPK1 SV2C DLGAP2 LOC100507214 LOC100128420 DUS2 MTDH RSPRY1 CDH8 ABCA6 FAM110C MISO1 TBC1D5 DPY19L3 PPIA RPF2 TSPAN18 SLC38A9 IKBIP TEX2 ENO4 SIRAL1 MAP3K9 BRCA1 LOC100996870
GCN1 PAGR1 ARHGAP39 EPB41L2 KIT MTG2 FADD RBM33 C7orf25 LOC100505519 RAB11FIP5 FAT4 TMTC1 STARD9 SYNRG ZNF839 TDG GRAPL LBH GTF3C5
